Organism: Homo sapiens
Source: Harmonizome dataset Carcinogenome Chemical Perturbation Carcinogenicity Signatures
Set type: small molecule perturbation
Association: gene-small molecule perturbation associations by differential expression of gene following small molecule perturbation
Measurement: gene expression by L1000 assay

Increased expression (9):
- CDCA4 (cell division cycle associated 4)
- SSBP2 (single stranded DNA binding protein 2)
- SPAG4 (sperm associated antigen 4)
- HOXA5 (homeobox A5)
- PLEKHJ1 (pleckstrin homology domain containing J1)
- CCL2 (C-C motif chemokine ligand 2)
- EPHB2 (EPH receptor B2)
- NRIP1 (nuclear receptor interacting protein 1)
- TLCD3A (TLC domain containing 3A)

Decreased expression (6):
- PSMB8 (proteasome 20S subunit beta 8)
- ISOC1 (isochorismatase domain containing 1)
- COG2 (component of oligomeric golgi complex 2)
- PSIP1 (PC4 and SRSF1 interacting protein 1)
- PSMB9 (proteasome 20S subunit beta 9)
- ERC2 (ELKS/RAB6-interacting/CAST family member 2)

Gene list: CRCGN017_MCF10A.TP53.M_24H:D11
lg100754 0.33 um perturbation at 24 h in MCF10A.TP53.M (Carcinogenome)
